Organism: Homo sapiens
Source: Enrichr library Ligand Perturbations from GEO
Set type: genes differentially expressed after treatment with a ligand
Resource: http://www.ncbi.nlm.nih.gov/geo/

Up-regulated or higher (318):
AACS, AARS1, ABCG3L4, ACTG1, AGRN, AKIRIN1, ALCAM, ANXA4, APH1A, APLP1, ARG1, ARHGAP8, ARPC1B, ARPC3, ARRDC1, ATF4, ATP11A, ATP1B1, ATP2A3, ATP5MC1, ATP5MC3, ATP6V0E2, ATP8B1, B2M, BACE2,
BAG3, BCCIP, BCL10, BHLHE41, BIRC3, BST2, C2CD4B, CACYBP, CADM1, CALR, CCDC86, CCL20, CCNG1, CCT4, CD81, CD82, CERT1, CHGB, CHMP5, CKMT1B, CLIC1, CLTA, CLTC, CLTRN, CNIH2,
COPS6, COX4I1, CPE, CSTF2T, CTSF, CXCL1, CXCL10, CXCL11, CXCL2, CYB5A, DDC, DDIT3, DERA, DGCR2, DHCR24, DHX32, DSEL, DTX2, DZIP1L, EIF1AX, EIF3F, ELOB, EMC7, EPDR1, ERAP1,
ERLIN1, ERP29, EXOC6, F11R, FAM20C, FAM234A, FAT1, FBXO7, FHL2, FLCN, FNDC3B, FRMD8, FTH1, GADD45A, GBP2, GC, GCGR, GGH, GIP, GLCE, GLRX3, GOLM1, GPRASP1, GPRASP2, GRAMD2B,
GRN, GUCA2B, H2AZ1, HMGCR, HMX1, HOPX, HSP90B1, HSPA5, HSPA8, HSPD1, IAPP, IFI27, IGF1R, IGFBP7, IL13RA1, INS1, IRF1, ITM2B, KCMF1, KDELR1, KLHL7, KRT7, KRT8, LAMB3, LAMP2,
LASP1, LCP1, LGALS3BP, LGALS9, LOC100360150, LOC100363005, LOC100363783, LOC100365106, LOC100910973, LOC100911177, LOC100912996, LOC102549726, LOC102556004, LOC498750, LOC500956, LOC678880, LOC686120, LOC691807, LOC691995, LPL, LRP11, LRRC42, LTB, LY6E, MANBA,
MAPK6, MAPKAPK2, MBD1, METAP2, MGST1, MICALL2, MINPP1, MRPL36, MSMO1, MUC13, MVP, MYCBP2, NACA, NDFIP2, NET1, NFKB1, NFKB2, NFKBIA, NPDC1, NPTN, NRP1, NUDT11, NUP210, ODC1, OST4,
P4HB, P8, PABPC1, PACC1, PARP8, PAWR, PAX6, PCP4, PDCD10, PDCD5, PDIA6, PDZK1IP1, PGAM1, PIM2, PITPNB, PLAC8, PLCL1, PLPP1, PLXNB2, POMP, PPP1CC, PPP4R2, PPP6R1, PSAP, PSAT1,
PSMA1, PSMA2, PSMA5, PSMA6, PSMA7, PSMB1, PSMB10, PSMB4, PSMB7, PSMB8, PSMB9, PSMC1, PSMC2, PSMC5, PSME1, PSME2, RAB5C, RAP1GAP2, RBBP7, RCN1, RELT, RGD1309540, RGD1562079, RIPK2, RNF115,
RNF128, RNF14, RPL10, RPL10A, RPL12, RPL17, RPL18A, RPL3, RPL32, RPL37, RPL5, RPL7A, RPN1, RPN2, RPS15A, RPS16, RPS17, RPS18, RPS19, RPS21, RPS3A, RPS4X, RPS6, RPS7, RT1-CE16,
RT1-M3-1, RTN4, S100A5, SCG2, SCG3, SDC4, SDF2, SEMA4A, SEMA6B, SERINC3, SLC2A2, SLC37A1, SLC39A1, SLC3A2, SLC44A4, SMPD3, SNHG4, SNRPD3, SNX25, SOD1, SOD2, SPINT1, SPINT2, SPNS2, SQSTM1,
ST13, ST14, STAP2, STARD10, STING1, STX7, SUN2, SWI5, TAX1BP1, TFAM, TFRC, TLCD1, TM9SF2, TMCO1, TMED9, TMEM132A, TMEM252, TMEM50A, TMEM59, TMSBL1, TMT1A, TMX2, TNIP1, TOMM7, TOX3,
TP53, TP53INP2, TRAF4, TRIM35, TXN, UBB, UBC, UBD, UBE2E3, UBE2L6, USP14, VCP, VDAC2, WDR77, YARS1, ZC3H12A, ZCCHC18, ZFAND2A

Down-regulated or lower (282):
AURKB, NDUFAB1, UCP2, KIT, CEP20, CPEB4, CALM2, YJEFN3, RPLP0, NDUFA12, STC1, NME2, GPI, AMBP, LOC683077, GNB2, DUT, TPT1, BTG1, CCND2, SNRPN, RPS29, ST3GAL1, MTCH1, TUBB4B,
SRSF5, HCFC1R1, LCMT1, TIMM13, TUBA1C, XPO1, PIGX, IQGAP1, PRELID1, RNASEK, MARCKSL1, HMGB1P1, ECT2, DBI, RGD1308601, RRM2, SNRPF, RAP1B, ATP1A1, SLC25A1, ST6GAL1, NCBP1, PTBP1, EGR1, RAMP1,
NDUFA3, APP, PAM, FGL2, TM4SF4, CORO1C, TXNIP, HNRNPA2B1, HNRNPK, SLC12A2, GNAS, CREB3L1, AZIN1, PRIM1, PFN1, PKM, BEX4, SUOX, MT-ND3, ATP5MF, CHCHD10, FAM111A, RABAC1, RAD18, HNRNPD,
GDE1, COX7B, PTPRS, TAGLN2, HRAS, GHR, PEBP1, NR2F2, MARK3, FIS1, HNRNPAB, SSR4, KIF20B, REM2, CDK2AP1, ATP5MC2, RGD1306058, ETNK1, RPL36A, TMEM38B, TMED2, SYT5, GCG, TOP2A, LOC100912093,
DDX41, TSLIG3B, ALDOB, DDX3X, DISP2, SNAP25, SRSF2, SCT, GAST, UBA1, HADH, SET, VGF, DAZAP1, MAPRE1, EIF1, POC1B, TNS3, PTPRN, S100A10, LOC100912446, PTTG1, PLGRKT, TIMM8B, NUSAP1,
LOC100362049, GPX4, CENPF, WSB1, RPL11, EIF4G2, SIN3B, EIF4EBP2, LOC363306, SNRPG, EIF4A1, NHERF1, RCAN1, FUCA2, CDKN3, ACTB, SLC50A1, MAN1A1, QDPR, PLCXD3, YWHAZ, SEPTIN9, KIF11, PRPH, KPNA2,
LOC301124, DNAAF5, ETV1, STMN1, CNN3, DHFR, HNRNPA3, CYB5R3, MAGED1, H3-3B, HMGN2, HAP1, NUCB2, SDCBP, UBE2C, ATP2A2, CCNA2, PDE10A, HMGB2, IL6R, COMT, COX6C, CSRP2, CYTH2, STUB1,
TPM4, MRPL27, MBNL2, CENPK, LSM5, RPA3, COXFA4, REEP5, TMBIM6, LOC501091, RPRML, OXR1, DOCK11, COX7A2, GARS1, SLC9D1, HNRNPU, PELI1, NR4A2, PPP1CA, HIGD1A, UQCRB, ATP5PF, LOC100910996, UBE2L3,
CST6, CCK, LSM2, MT-ND2, PRLR, CCNB1, TALDO1, GLUD1, CKS2, IRS2, NNAT, NME3, NUCLEOLIN, CFL1, CDK1, PTMA, DAZAP2, EIF5A, OGA, LRRC73, UFM1, ZCCHC12, HNRNPA0, GUCY2C, DEPDC1,
MT-CO2, PCBD1, PCLAF, NDUFC1, HSD17B12, NSG1, SNCB, CD164, HSP90AB1, KNSTRN, ARHGDIG, PCNA, ZFR, MAGOH, ACO2, CS, TUBA4A, ARF1, HNF1A, HNRNPL, ECE1, VGLL4, NOP10, NAP1L5, MIF,
MKI67, MCF2L, FGF13, RNF10, GPD1, HNRNPH1, PKIB, BTG3, CPNE9, LOC100361467, RGD1565002, DYNLL1, COX8A, ENO1, COX5B, DCTN3, MAP1B, FKBP1A, ELOVL2, NDUFB1, GAPDH, NUDT4, ENTPD3, RPS10, RPS2,
PRKAR1A, PFDN1, YWHAQ, GCH1, VWA5B2, AP1S1, TUBB

Gene list: Interleukin 1β_rat_insulinoma cell line_GDS4332_ligand:188
Study: GDS4332
